# PTEN KD human GSE7562 sample 1366

Organism: Homo sapiens
Source: Enrichr library Gene Perturbations from GEO
Set type: genes differentially expressed after knockdown, knockout, mutation or overexpression of the named gene
Resource: http://www.ncbi.nlm.nih.gov/geo/

Up-regulated or higher (292):
ZWINT, HSPB1, KRT15, FXYD3, ATP5F1C, TRGC2, NDUFS5, KRT13, CAMK2N1, PCLAF, DDT, HSPA5, RPL39L, MRPS18B, H2AZ1, EEF1D, GPNMB, TOB1, GPX4, SNRPD2, MEA1, AHSA1, CYC1, ETFA, EFEMP1,
PSMC3, RRM1, MRPS22, ATP5MC3, OTUD6B-AS1, S100A2, KNSTRN, LY6E, SMC4, CAV1, EIF3CL, RFC4, SUSD2, CDKN3, UCP2, CD24, ANXA8, BLCAP, NPC2, HEBP2, COXFA4, SLC25A6, HLA-E, SFN, CKS2,
HADHB, DBI, TUBB, ERBB2, VDAC2, GGCT, CD81, MRPL14, SOD1, MRPL13, C12orf57, AP2M1, PHGDH, ASS1, UQCRC2, ALDH2, ALDH1A3, NDUFS6, CDK1, DERL1, BLVRB, H3P6, TMEM14C, CLDN1, PRDX6,
DDOST, H4C3, SLC3A2, ALYREF, TM9SF2, FGFBP1, MAGEA4, MCCC1, UGT1A10, VTCN1, COX6B1, RAD21, ATAD2, NIT2, BZW2, UQCRC1, UBE2S, RPN2, IFI30, NDUFB10, MIEN1, TFAP2C, TMEM14A, IFIT1, PIR,
SNRPD3, GPI, STRA13, LGALS3BP, CTSH, RPA3, RPL22, LITAF, MAGEA3, TALDO1, ACAA1, DSTN, SLC7A5, QARS, DEK, OAT, KPNA2, CTSD, NDUFA8, CDC123, RPL4, ERMP1, MT-ND2, MELK, CDKN2C,
LOC100505584, CA2, CENPW, LANCL1, TOMM6, COX6C, CHCHD1, PARK7, DKK1, UXT, EIF3H, SETP4, ADK, NDUFB9, HMGN2, EIF4A3, TK1, ATP5PF, PPIB, ACOT7, NDUFA13, IRF2BPL, ATOX1, KYAT3, CXXC5,
HACD2, UBE2V1, COX5B, RPS14P3, ZNF410, INHBB, TMED10, TATDN1, HSP90B1, PSMC1, RNASEH2A, TOMM7, PSMB1, CLU, IGFBP6, IFITM3, AURKA, PBK, SACK1D, PCMT1, H3-3B, IRX3, LY6D, ADIRF, TPM1,
MRPS21, SELENOW, IFITM1, NMU, PSMA4, NET1, KRT81, NDUFA12, SYPL1, MT1E, MIMS2, EIF3K, GSTM3, NCOA4, APOBEC3B, SEC11A, HMGN1, NDUFB5, NDUFAB1, LAPTM4A, PPT1, KRT17, KIF20A, EZR, S100A14,
COX7A2, CRIP2, PRC1, KRT6A, IFIT3, MAGEA6, UGT1A4, CKS1B, DECR1, DSP, CREB3L4, TRMT112, PPA1, ARL6IP1, NUSAP1, CNN3, CLIC3, CPNE1, SLC25A3, SRP14, TARP, DCXR, NQO1, MRPS10, MRPS16,
CREG1, ATP5PD, DPM1, ID3, MORF4L1, AP2S1, DUT, PPP1CA, HSP90AB1, KRT5, AQP3, S100A16, HMGB1, SLIRP, KRT8, RAB13, RACGAP1, NHERF1, S100P, MAL2, UBE2C, NDUFS2, UFD1, GYG1, TRMT5,
CUTA, CAT, CHCHD10, EFHD1, HMGB2, PTTG1, DNAJB11, RNPEP, NDUFA3, SYNGR2, BSG, SNX3, LGALS1, HSPA1A, RPN1, HERPUD1, ANXA7, FADD, UQCRFS1, CPNE3, CSTA, SUMO2, GDI2, PDIA6, OAZ1,
CKMT1A, TSTD1, GLUL, SMIM26, PSMA7, EMP2, AKR1C2, ATRAID, PABPC3, DHRS2, S100A4, CCNB1, RPP21, PDLIM1, PFN2, IFITM2, HSPA1B

Down-regulated or lower (308):
AATF, ACADVL, ACTG1, AFAP1-AS1, AK4, AKR1B1, AMIGO2, ANXA1, ANXA2, ANXA2P2, ANXA3, APOL1, ARL14, ARL6IP5, ARMCX6, ASPH, ATIC, ATP1B1, ATP6V0B, ATP6V0D1, ATP6V1C1, AZGP1, AZIN1, BASP1, BCL2A1,
BEX3, BIK, BNIP3, BTG3, BZW1, C12orf75, C14orf119, C19orf33, C1QBP, CALB1, CAPN2, CCDC86, CCL20, CCN1, CCT6A, CD47, CD63, CDC37, CDH1, CDH3, CDK4, CDKN2A, CEACAM6, CEBPB, CEBPD,
CEMIP2, CFB, CHCHD2, CHI3L2, CHMP2B, CHMP4C, CLDN12, CLDN7, CLIC1, COPS3, COPS5, CORO1C, COTL1, COXFA4L3, CRYZ, CSTB, CT83, CTPS1, CTSB, CWC15, CXADR, CXCL1, CXCL2, CXCL3, CXCL5,
CXCL6, CXCL8, DCAF6, DCBLD2, DEFB4A, DEGS1, DHX15, DHX33, DKC1, DNTTIP2, DPP4, DSG2, EEF1A2, EEF1B2, EFR3A, EIF3G, EIF4A1, EIF5A, ELK3, ELOC, EMC6, EPS8, EREG, ERO1A, ERRFI1,
F8A1, FABP5, FAM50A, FGB, FGG, FOSL1, FTH1P5, FTL, G0S2, GABARAP, GALNT2, GNG5, GNS, GOLT1B, GRPEL1, GTF3C6, H2AC19, HIF1A, HPGD, HS6ST2, ICAM1, ID1, IDH3G, IER3, IFI16,
IGFBP2, IGFBP3, IL1B, IMPA1, INAVA, ITGA2, ITGAE, ITGB1, JCAD, KIT, KLF10, KRT19, KYNU, LAMB3, LAMTOR1, LANCL2, LCN2, LDHB, LDOC1, LGALS3, LOC100129361, LOC100288985, LOC654342, LPCAT1, LRATD2,
LY96, MALL, MET, MGLL, MGST1, MIR21, MMD, MRPL33, MRPS17, MRPS24, MRPS28, MRPS35, MSN, MT-CO2, MT-ND3, MT2A, MYC, NAA10, NAE1, NAMPT, NAPSA, NETO2, NFKBIA, NFKBIZ, NIPSNAP2,
NME1, NNMT, NOB1, NONO, NOP58, NRIP1, OCIAD2, ODC1, ORMDL2, OS9, OSMR, PALM2AKAP2, PDZD11, PDZK1IP1, PEA15, PFKFB3, PFN1, PGK1, PGM1, PHB2, PI3, PIP4K2C, PLAAT4, PLAU, PLAUR,
PLIN2, PLOD2, PLS1, PMCH, PNP, POP5, PRODH, PRPS1, PRSS3, PSMA6, PSMB3, PSMB5, PSMB6, PTGS2, RAB31, RAB38, RAC2, RAN, RAP1B, RCN1, RDH10, RGS2, RNASEK, RNF183, RPL26,
RPL36A, RPL36AL, RPL9, RPS3, RPS5, RRS1, S100A10, S100A11, S100A6, S100A7, S100A8, S100A9, SAA2, SAT1, SDCBP, SEC61G, SEMA4B, SERBP1, SERINC5, SERPINB1, SERPINB3, SERPINB4, SFTA2, SGK1, SH3BGRL,
SINHCAF, SLBP, SLC38A2, SLC6A14, SLCO4A1, SLPI, SMIM15, SNHG6, SOD2, SPINK1, SPP1, SPRR1B, SPRR3, SQOR, SRP19, SRSF9, SSR4, STC1, STEAP1, STOM, STRAP, TAX1BP3, TBK1, TCN1, TGFBI,
TM4SF18, TMEM45B, TMEM70, TMSB10, TMSB4X, TNC, TNFRSF12A, TNIP3, TOX3, TPI1, TRAPPC1, TSPAN31, TSPAN6, TSPAN8, TUBA1C, TUBB4B, TUBG1, TXNDC17, TXNRD1, TYW3, UBE2E3, UCA1, VAMP7, VBP1, VOPP1,
XAGE1B, YBX1, YWHAE, YWHAG, ZC3H12A, ZFAND1, ZNF667-AS1, ZNG1A

Study: GSE7562
